Gene set: CPC014 SKB 24H-k048-0112-10.0
Species: Homo sapiens
Database: Enrichr library LINCS L1000 Chem Pert
Set type: genes differentially expressed after treatment with a drug or compound
Resource: https://clue.io/

Up-regulated or higher (9):
- BBLN (bublin coiled coil protein)
- C1orf56 (chromosome 1 open reading frame 56)
- C5 (complement C5)
- CDHR1 (cadherin related family member 1)
- ERLIN1 (ER lipid raft associated 1)
- FRS3 (fibroblast growth factor receptor substrate 3)
- GID8 (GID complex subunit 8 homolog)
- TP53BP1 (tumor protein p53 binding protein 1)
- TPM1 (tropomyosin 1)

Down-regulated or lower (7):
ALDH7A1, CD4, COPS7B, COPS8, CYP2A7, IL16, NR3C1
